Organism: Homo sapiens
Source: Harmonizome dataset CMAP Signatures of Differentially Expressed Genes for Small Molecules
Set type: small molecule perturbation
Association: gene-small molecule associations by differential expression of gene following small molecule perturbation
Measurement: gene expression by microarray

Increased expression (96):
ACRV1, ADGRG1, ADRA1B, AMH, AP2A2, AP5Z1, ARHGAP33, ARHGEF28, ARL4D, ARTN, ATP10B, ATP11A, BAIAP3, BST2, C3orf18, CACNA1H, CACNA1I, CAVIN1, CBLIF, CD22, CEACAM1, CELP, CEP152, CFAP68, CFHR2,
CIDEB, COL5A2, CTNS, CYP4F11, DCTN1, DHX34, DNASE1, DNMBP, DOCK10, DOCK9, DTNB, DUSP4, EIF4A1, FBLN1, FGD1, GNAT2, GRPR, H2BC13, H2BC15, HDAC7, HOXD11, HSD17B14, IGLL3P, IL23A, INO80D,
IRF5, ITGAM, ITGB3, KIAA0319L, KIF21B, KLHL25, L3MBTL1, LAMB4, LDLR, LY6G6C, MED31, MEF2C, MIER2, MINK1, MST1L, MXD3, MXRA8, MYOF, NKX3-2, NOVA2, NUMA1, OR3A3, OSBPL10, PDIA2, PLXNB3,
PRKCA, RAB11B, RAD52, RASAL2, RPL23AP53, RSPH14, SAMD4A, SCG2, SCN8A, SERHL2, SOX12, SPOCK2, SSPN, SUGP1, TLE2, TMEM63A, TMT1A, TRPA1, VAMP5, WSCD1, ZYX

Decreased expression (99):
- GPR19 (G protein-coupled receptor 19)
- SCAF4 (SR-related CTD associated factor 4)
- ZSCAN9 (zinc finger and SCAN domain containing 9)
- ZNF862 (zinc finger protein 862)
- CARD8 (caspase recruitment domain family member 8)
- RFXAP (regulatory factor X associated protein)
- KLF3 (KLF transcription factor 3)
- TNFSF13 (TNF superfamily member 13)
- IRF2BP1 (interferon regulatory factor 2 binding protein 1)
- VASH2 (vasohibin 2)
- PIGN (phosphatidylinositol glycan anchor biosynthesis class N)
- CAPN5 (calpain 5)
- DNALI1 (dynein axonemal light intermediate chain 1)
- CLDND1 (claudin domain containing 1)
- LYL1 (LYL1 basic helix-loop-helix family member)
- EXO5 (exonuclease 5)
- CBR4 (carbonyl reductase 4)
- DDX6 (DEAD-box helicase 6)
- TRIM21 (tripartite motif containing 21)
- FLRT3 (fibronectin leucine rich transmembrane protein 3)
- PRKAB2 (protein kinase AMP-activated non-catalytic subunit beta 2)
- YY2 (YY2 transcription factor)
- BMP4 (bone morphogenetic protein 4)
- H4C5 (H4 clustered histone 5)
- EPB41L5 (erythrocyte membrane protein band 4.1 like 5)
- ZNF552 (zinc finger protein 552)
- SCD5 (stearoyl-CoA desaturase 5)
- TRAPPC11 (trafficking protein particle complex subunit 11)
- ANXA2P3 (annexin A2 pseudogene 3)
- TAF4B (TATA-box binding protein associated factor 4b)
- RIN2 (Ras and Rab interactor 2)
- HSPA1L (heat shock protein family A (Hsp70) member 1 like)
- TMC7 (transmembrane channel like 7)
- ZNF428 (zinc finger protein 428)
- ZBTB22 (zinc finger and BTB domain containing 22)
- NPY1R (neuropeptide Y receptor Y1)
- ZNF37BP (zinc finger protein 37B, pseudogene)
- LINC00115 (long independently transcribed non-coding RNA 115)
- LSM14B (LSM family member 14B)
- SLC46A3 (solute carrier family 46 member 3)
- ACTG2 (actin gamma 2, smooth muscle)
- NEAT1 (nuclear paraspeckle assembly transcript 1)
- NXPE3 (neurexophilin and PC-esterase domain family member 3)
- CIC (capicua transcriptional repressor)
- MAPK8 (mitogen-activated protein kinase 8)
- DAPP1 (dual adaptor of phosphotyrosine and 3-phosphoinositides 1)
- H2AC14 (H2A clustered histone 14)
- PCSK1N (proprotein convertase subtilisin/kexin type 1 inhibitor)
- DYNC2H1 (dynein cytoplasmic 2 heavy chain 1)
- KLHL28 (kelch like family member 28)
- ENTPD7 (ectonucleoside triphosphate diphosphohydrolase 7)
- CAMK4 (calcium/calmodulin dependent protein kinase IV)
- STEEP1 (STING1 ER exit protein 1)
- ASB1 (ankyrin repeat and SOCS box containing 1)
- YIPF4 (Yip1 domain family member 4)
- RPGR (retinitis pigmentosa GTPase regulator)
- BAG4 (BAG cochaperone 4)
- C5AR2 (complement C5a receptor 2)
- R3HCC1L (R3H domain and coiled-coil containing 1 like)
- SYBU (syntabulin)
- INCENP (inner centromere protein)
- GSTA4 (glutathione S-transferase alpha 4)
- CBX8 (chromobox 8)
- DUSP13B (dual specificity phosphatase 13B)
- CIDEC (cell death inducing DFFA like effector c)
- FUT1 (fucosyltransferase 1 (H blood group))
- PLEKHO2 (pleckstrin homology domain containing O2)
- PHC3 (polyhomeotic homolog 3)
- CISH (cytokine inducible SH2 containing protein)
- PCOTH (prostate and testis expressed opposite C1QTNF9B and MIPEP)
- USP27X (ubiquitin specific peptidase 27 X-linked)
- KIFAP3 (kinesin associated protein 3)
- KCNMB3 (potassium calcium-activated channel subfamily M regulatory beta subunit 3)
- IFIT5 (interferon induced protein with tetratricopeptide repeats 5)
- ZNF669 (zinc finger protein 669)
- IRAK4 (interleukin 1 receptor associated kinase 4)
- SRD5A3 (steroid 5 alpha-reductase 3)
- TMEM183A (transmembrane protein 183A)
- ZBED8 (zinc finger BED-type containing 8)
- NPIPB3 (nuclear pore complex interacting protein family member B3)
- BCL9 (BCL9 transcription coactivator)
- MDN1 (midasin AAA ATPase 1)
- AMT (aminomethyltransferase)
- PELI1 (pellino E3 ubiquitin protein ligase 1)
- CLDN15 (claudin 15)
- FURIN (furin, paired basic amino acid cleaving enzyme)
- APBB3 (amyloid beta precursor protein binding family B member 3)
- TRIM5 (tripartite motif containing 5)
- SSR3 (signal sequence receptor subunit 3)
- TMEM209 (transmembrane protein 209)
- ARID4A (AT-rich interaction domain 4A)
- AMPD2 (adenosine monophosphate deaminase 2)
- SP1 (Sp1 transcription factor)
- ZNF365 (zinc finger protein 365)
- DNAJA4 (DnaJ heat shock protein family (Hsp40) member A4)
- TMEM254 (transmembrane protein 254)
- MINDY3 (MINDY lysine 48 deubiquitinase 3)
- MATCAP2 (microtubule associated tyrosine carboxypeptidase 2)
- ZNF747 (zinc finger protein 747)

Gene list: scoulerine-2891
